Organism: Homo sapiens
Source: Harmonizome dataset NIBR DRUG-seq U2OS MoA Box Gene Expression Profiles
Set type: drug perturbation
Association: gene-drug perturbation associations by differential expression of gene following drug perturbation
Measurement: gene expression by RNA-seq

Increased expression (5):
C19orf33, RPS29, RPS21, GUK1, FAU

Decreased expression (3):
- ZNF740 (zinc finger protein 740)
- TARDBP (TAR DNA binding protein)
- ACOX1 (acyl-CoA oxidase 1)

Gene list: BB-86-MY27_10uM
Dose=10uM, Fpl 64176, Calcium channel stimulator L-type;L-Type Calcium Channel Activators targeting CACNA1C, CACNA1D, CACNA1F, CACNA1S (Novartis, 3423)
Link: https://pubchem.ncbi.nlm.nih.gov/compound/3423
